# LAGE3

Organism: Homo sapiens
Source: CM4AI KOLF21J CRISPRi Gene Perturbation Atlas, Harmonizome

Up-regulated genes (298):
ABCC12 ABCC3 ABHD12B ABTB1 ACKR4 ACSM1 ACTA1 ACTL10 ADAMTS9 AIPL1 AKAP14 AKAP9 AKR7A3 ALDH1A1 ALG3 ALOXE3 ANGPT1 ANGPTL7 ANKRD33 AOC3 APOBEC1 APOBEC2 ARG1 ARL9 ARSL
B3GNT9 BATF3 BCL3 BFSP2 BHLHA9 BMP8A BUB1B-PAK6 C17orf78 C1orf87 C5orf58 C7orf57 C9orf43 CA3 CACNA2D4 CACNG3 CAMP CAPN6 CARS2 CCDC138 CCDC158 CCDC87 CCL5 CCR9 CDC20B CDKL4
CDKN2A CENPP CFAP54 CFAP90 CHRFAM7A CLEC4A CLEC6A CMC1 COL5A1 COL6A5 CRACDL CREB3L4 CRTAM CSTB CYLD CYP46A1 CYP4Z1 DAGLA DCC DCLRE1B DHRS2 DIO2 DLX2 DNAAF8 DNAH6
DNAI3 DNAJB7 DNAJC22 DNTTIP2 DRD2 DSCAM EDN1 EFCAB3 EMCN EMILIN1 EMILIN2 EMP1 EPHA3 ERVV-2 FABP5 FAHD2B FAM167A FAM229A FAM86B1 FANCF FBXL22 FBXO6 FMR1NB FOXP3 FPR3
FUT3 FYRD1 FZD9 FZR1 GASK1A GFRA3 GHRL GLT6D1 GMFG GNB5 GOLGA8K GPAT4 GPR149 GPR20 GPR52 GPR78 GPRC5B GRIN3B GRM6 GSG1 H2BC17 HCN2 HFE HGF HIF1A
IFI27 IGF1 IGFL4 IKBKG ITGA11 ITGB7 KCNE4 KCNJ12 KCNK13 KCNQ4 KDM8 KLK1 KYNU LAMA4 LAMP5 LAT LDHC LGALS4 LOC107986837 LOC124900192 LOC124902436 LRFN5 LRP12 LRRC4 LZIC
MAGEB4 MAML3 MAP3K6 MAPK8IP2 MASP2 MATCAP2 MEP1B MGAM MICALL2 MICOS10-NBL1 MINDY4B MLANA MMP20 MOS MOV10L1 MPV17 MROH6 MRPL21 MRPL46 MS4A13 MSH6 MUC22 MYH3 MYMX MYO3B
MYOG NAA30 NACAD NLRC3 NLRP1 NPB NPFF NRGN NSG2 NUTM1 NUTM2B ODAD2 OLFML3 OPTC OR2A25 OR52H1 OR56A1 OR56A4 OSGIN2 OXCT2 OXT PACRG PAOX PAQR6 PCDHGA4
PCDHGB1 PCK2 PDF PELI2 PF4V1 PIRT PLCD4 PLD6 PLEKHD1 PLPPR4 PNMA8C PROK2 PRPH2 PTGER4 PTP4A1 PTPN7 PTPRH PZP RAB38 RAD1 RAPSN RARB RARRES1 RASA4B RBM11
RBPJL RELN RNASEH2B S100A9 SAPCD1 SCRT1 SCUBE2 SDHA SEC31B SERPIND1 SLA SLC16A8 SLC26A3 SLC38A5 SLC39A4 SLC45A2 SLC4A3 SLC5A1 SLC6A17 SLCO1B1 SMIM26 SMIM47 SMYD1 SNRPC SNX22
SOST SOWAHD SPAAR SPATS1 SPMIP10 SREK1IP1 SSC5D STK10 SUMF2 SYCE3 TAF7L TAPBPL TAS2R19 TBX20 TCAF2 TCEANC TCF21 TENT5D TGFB2 THEM4 TINAGL1 TLCD4 TMEM184A TMEM196 TMEM253
TMEM272 TNFSF13 TNN TPTE2 TRAF3 TRMO TTLL1 TTLL12 UCMA UPK1B VAV1 VPREB3 VSIG1 WDR88 XIAP ZGPAT ZNF287 ZNF470 ZNF473 ZNF530 ZNF583 ZNF624 ZNF841
